# CHN1

Organism: Homo sapiens
Source: CM4AI KOLF21J CRISPRi Gene Perturbation Atlas, Harmonizome

Up-regulated genes (226):
ACE2, ACKR3, ADAM18, ADCY4, ADH1C, ADRA2A, AHSG, ALG1, ALPK2, APOL4, ARHGAP9, ARHGEF26, ARL13A, BDKRB1, BMF, C10orf105, C10orf90, C15orf62, C19orf53, C1QL4, C2orf92, C7, C7orf78, C9, CBY2,
CCL27, CCL5, CCT6A, CFAP126, CHRD, CLCNKA, CLDN22, CLEC4A, CNIH3, COL12A1, COL21A1, CPN1, CRYBB2, CSNK2A3, CT55, CTSS, CUL3, CXCL13, CYP2A6, DCK, DCT, DDX4, DERPC, DRC5, EBF2,
EIF5, ENDOU, ENKUR, EPHA10, ETDA, F2, FAIM2, FAM177B, FBXO39, FCER2, FGF6, FMR1NB, FYB1, GBGT1, GNG8, GNRHR, GPHRB, GPR151, GPR35, GPR55, GTSF1, HACL2, HES2, HIC1, HIGD1C,
HIKESHI, HLA-G, HLX, HMX2, IDH3G, IGFL4, IL22RA1, ISL2, KCNA5, KCNF1, KCNJ5, KCNJ9, KCNN4, KCNT1, KDM4D, KLRF1, KLRK1, KRTAP2-3, LHFPL7, LILRB3, LINC02798, LOC114841035, LOC124906892, LOXHD1, LPO,
LRRC24, LRRC61, LRRC63, LYZ, MAB21L2, MAB21L4, MAGEE1, MARCHF11, MAS1, MGARP, MIA, MKRN3, MLC1, MYH6, MZB1, N4BP3, NACA2, NBN, NIPAL4, NKX6-1, NLRP6, NME3, NOTUM, NT5DC4, OCA2,
ODAM, OR4D9, OR52H1, OR8D4, OTUD7A, P2RX1, PCDHB16, PCDHB6, PDE7B, PDGFB, PFN4, PHB1, PICK1, PIWIL3, PLA2G4A, PNLIPRP1, POLN, PRDM13, PRSS22, PTGER1, PVRIG, RAB15, RAB20, RAD51AP2, RAX,
RBM24, RDH14, RFPL2, RGPD3, RGS11, RNF180, RSAD2, RSPH10B, RSPO3, RTN4RL1, SCIN, SCN3A, SCNN1B, SCRT2, SDR16C5, SERPINB3, SGCA, SHD, SLC10A5, SLC14A2, SLC16A9, SLC17A5, SLC17A8, SLC26A1, SLC45A2,
SLC46A3, SLC6A17, SLC9A4, SNX7, SOX11, SP6, SPATA46, SPEGNB, SPEM1, SPINK6, SPINT4, SQOR, ST6GALNAC1, STARD6, SULT2A1, TAS1R2, TBX3, TBXT, TEKT5, TERT, TEX29, TGM3, THEM5, TM4SF4, TM4SF5,
TMEM132C, TMEM52B, TMPRSS13, TNFRSF19, TRA2B, TSPAN5, TTC9B, TUBAL3, TWIST1, UBE2L5, UCHL3, UPK1B, VWCE, WNT6, ZAR1, ZAR1L, ZBP1, ZFP3, ZMYND10, ZNF212, ZNF354C, ZNF431, ZNF596, ZNF607, ZNF648,
ZNF662
